Gene list: Protein G-Dependent Glucose-6-Phosphate Dehydrogenase GSE80972 1
Species: Mus musculus
Database: Enrichr library RNAseq Automatic GEO Signatures Mouse
Study: GSE80972
Set type: genes differentially expressed between conditions of a GEO RNA-seq study

Up-regulated or higher (250):
1700025G04Rik, 2900026A02Rik, 4930444P10Rik, AC149090.1, AC152063.15, Adamts19, Adamts7, Adgrv1, Adora2a, Ahnak2, Akna, Akr1e1, Amotl2, Ankzf1, Ano4, Ap1s3, Apol7e, Arg2, Arglu1, Ark2c, Asap3, B430305J03Rik, BC100451, Bco2, Bpifc,
Brpf3, Cacna1a, Cacna2d2, Caps2, Carmil2, Carmil3, Ccdc107, Cd200l1, Cdc42ep2, Cdh10, Cdk15, Ceacam19, Cep250, Cfap251, Cfap74, Chsy3, Clmn, Cnga1, Cntnap4, Col16a1, Col1a1, Col20a1, Col7a1, Coro2b, Cpsf4l,
Creb5, Cthrc1, Cxcl9, Cyp21a2-ps, D930020B18Rik, Dkk2, Dlec1, Dmtf1l, Dock9, Dpp10, Dscc1, Dsg1b, Efcab12, Elovl7, Epha5, Fam229b, Fgf6, Fgf9, Foxa3, Fras1, G0s2, G6pdx, Gbp6, Gdpd3, Glcci1,
GM10038, Gm10167, GM10172, Gm10406, Gm10409, Gm10563, GM10715, GM10717, GM10718, GM10719, GM10720, GM10721, GM10722, GM10800, GM10801, GM11168, Gm11346, Gm11960, Gm12070, Gm12882, Gm13456, Gm13722, Gm14267, Gm14914, Gm15076,
Gm15185, Gm15590, Gm15763, Gm16102, Gm17132, Gm17333, GM17615, Gm20589, GM20678, GM21738, GM21962, Gm2244, Gm3020, Gm3373, Gm3383, Gm3558, Gm37102, Gm3755, Gm42669, Gm42814, Gm43213, Gm45038, Gm5113, Gm5537, Gm5796,
Gm5815, Gm6092, Gm7882, Gm7887, Gm8276, Gm8730, Gm8797, Gm9625, Gm9923, GM9985, GM9987, Gpr37, Gria4, Grin2b, Grk1, Grk4, H2-D1, H2-T3, H4c12, Haus8, Hecw1, Hecw2, Hes7, Hhat, Hic1,
Hoxb4, Igsf11, Insrr, Irag2, Itfg2, Itgb6, Kcnq2, Kctd15, Kl, Klf11, Kndc1, Lfng, Lmntd1, Lrch1, Lrrc56, Lrrtm2, Mad1l1, Mdga2, Meox2, Metap1d, Mobp, Mrgprc2-ps, Mrgpre, Msantd1, Msi1,
Myo10, Naip6, Ncoa4-ps, Ntm, Pabpn1, Papss2, Pax6, Pcdh19, Pcdhb6, Pcdhgb5, Pisd-ps1, Pkmyt1, Pak1, Podn, Pou1f1, Pou3f3, Prkag3, Prl2c3, Ptpn7, Rab37, Rdh12, Rgs17, Rhox8, Rimbp2, Rnf26rt,
RP23-221P20.2, RP24-502D8.3, Rps12l1, Rps13-ps1, Rps18, Rps2, Rtraf-ps, Saa4, Scd3, Sdccag8, Serpina10, Sfi1, Sh3rf3, Shq1, Slc60a2c, Slc9b1, Slc9b2, Smok4a, Snrnp70, Snx29, St6galnac1, St6galnac5, Stimate, Styk1, Telo2,
Tll1, Tmem44, Tmprss11a, Tmt1a2, Tpm3-rs7, Trap1a, Trim5, Trim58, Ttyh3, Ulk3, Usp17la, Usp29, Vill, Vmn1r58, Vmn2r55, Wwc1, Xaf1, Xlr3a, Zfhx4, Zfp488, Zfp618, Zfp791, Zfp811, Zfp868, Zfp92

Down-regulated or lower (250):
1700001O22Rik, 2310030G06Rik, Actg2, Adgre5, Akr1a1, Amigo2, Anapc7, Ap4s1, Aph1c, Atp2a3, Atp2b2, Atp6v0e2, Atp6v1f, Bdh1, Bmpr1b, Bmx, C1rb, C1s2, Ca8, Cacnb3, Cacng6, Cbarp, Cbr2, Ccl8, Cd209a,
Cd59a, Cdh13, Cela1, Cemip2, Ckb, Cldn3, Cnksr1, Cntn6, Cpeb4, Cpq, Creg1, Crispld1, Crlf1, Crlf2, Cspg4, Csrnp1, Cstb, Ctdspl, Ctsa, Cyb5r3, Cybrd1, Cystm1, Cytl1, Dazap2, Dhh,
Dsp, Efhd2, Efna5, Egln3, Eif3i, Elob, Emc10, Enpp5, Enpp6, Epcip, Erg, Esd, F2r, Faim2, Fam89b, Fblim1, Fgf1, Fgr, Foxf1, Fzd9, Gabarapl1, Gabbr1, Gbp8, Gfra4, Ggact,
Gkn3, Glb1, Gm10163, Gm10240, Gm12751, Gm12892, Gm13370, Gm13394, Gm13680, Gm14048, Gm14292, Gm15737, Gm15772, GM20390, Gm20431, Gm43302, Gm4366, Gm5436, Gm5898, Gm7694, Gm8036, Gm8615, Gm8752, Gm8806, Gstm5,
Gstp-ps, Gstp1, H2-Ea, H2-K2, H2-T11-ps, H4c3, Hbegf, Hebp2, Heyl, Hid1, Higd1a, Ibsp, Irf6, Isl1, Isyna1, Kank4, Kcnab1, Kcnc4, Kcnh2, Kcnj15, Kcnq5, Kdm8, Klk1b24, Lgi3, Lgr6,
Lynx1, Mamdc2, Med9, Megf6, Mettl24, Mlh1, Mpzl3, Mrpl14, Mslnl, Mustn1, Myrip, Ncoa4, Nes, Ngef, Ninj1, Nkx6-1, Nme6, Npy4r, Nr4a1, Nr4a2, Or2h1, Or2h2, Or5m3b, Or5m9, Ost4,
Otud6b, Pak6, Pde4b, Pebp1, Pecam1, Pgk1-rs7, Pianp, Pip5k1b, Pkig, Plaat1, Plcg2, Ppihl, Prnp, Prr15, Psmb1, Psmc1, Pxmp2, Rab11fip1, Rab17, Rarres2, Rasd1, Rasl10b, Rgs5, Ric3, Rnf26,
Rnps1-ps, Rph3al, Rpl11, Rpl13, Rpl24, Rpl30, Rpl34, Rplp0, Rps11, Rps13, Rps18-ps5, Rps18-ps6, Rps2-ps10, Rps26, Rps27l, Rps29, Rps4x-ps, Rtraf, Ryr3, Sbspon, Scarb2, Scube1, Sdc4, Serinc2, Sfmbt2,
Sfrp2, Sh3bgrl3, Shroom3, Slc16a3, Slc22a2, Slc25a34, Slc29a1, Slc2a1, Slc39a14, Slc6a17, Slc8a3, Slco2a1, Smoc1, Smpdl3a, Sncg, Snorc, Sphkap, Spon1, Spry2, Spsb2, Stac, Stbd1, Sv2a, Syngr2, Tbc1d9,
Tceal6, Tdrd9, Tm2d3, Tmem19, Tmem229b, Tmem82, Tnxa, Tomm20, Tor4a, Tpd52, Tpd52l1, Trnp1, Tsc22d1, Tstd3, Ube2v1, Uchl1, Ufsp2, Vcpkmt, Vipr1, Vti1b, Vwf, Wdr6, Wif1, Zfp268, Zfp57
